Organism: Homo sapiens
Source: Enrichr library LINCS L1000 Chem Pert
Set type: genes differentially expressed after treatment with a drug or compound
Resource: https://clue.io/

Up-regulated or higher (84):
- ABAT (4-aminobutyrate aminotransferase)
- ABHD4 (abhydrolase domain containing 4, N-acyl phospholipase B)
- ACSL3 (acyl-CoA synthetase long chain family member 3)
- ACTG2 (actin gamma 2, smooth muscle)
- ADGRG6 (adhesion G protein-coupled receptor G6)
- APOD (apolipoprotein D)
- ARPP19 (cAMP regulated phosphoprotein 19)
- BAG3 (BAG cochaperone 3)
- CD14 (CD14 molecule)
- CD163 (CD163 molecule)
- CDK7 (cyclin dependent kinase 7)
- CLSTN1 (calsyntenin 1)
- CNN1 (calponin 1)
- CRTAP (cartilage associated protein)
- CRYAB (crystallin alpha B)
- CSRP1 (cysteine and glycine rich protein 1)
- CTSZ (cathepsin Z)
- DES (desmin)
- DKK1 (dickkopf Wnt signaling pathway inhibitor 1)
- DNAJB6 (DnaJ heat shock protein family (Hsp40) member B6)
- DNAJC6 (DnaJ heat shock protein family (Hsp40) member C6)
- EFEMP1 (EGF-like fibulin extracellular matrix protein 1)
- FAM171A1 (family with sequence similarity 171 member A1)
- FERMT2 (FERM domain containing kindlin 2)
- FEZ2 (fasciculation and elongation protein zeta 2)
- FOXJ3 (forkhead box J3)
- FXR1 (FMR1 autosomal homolog 1)
- GRWD1 (glutamate rich WD repeat containing 1)
- HSPA1A (heat shock protein family A (Hsp70) member 1A)
- HSPA8 (heat shock protein family A (Hsp70) member 8)
- HSPB1 (heat shock protein family B (small) member 1)
- HSPB8 (heat shock protein family B (small) member 8)
- HSPD1 (heat shock protein family D (Hsp60) member 1)
- HSPH1 (heat shock protein family H (Hsp110) member 1)
- ICAM1 (intercellular adhesion molecule 1)
- ICAM2 (intercellular adhesion molecule 2)
- IGF2BP2 (insulin like growth factor 2 mRNA binding protein 2)
- IGFBP6 (insulin like growth factor binding protein 6)
- IL6ST (interleukin 6 cytokine family signal transducer)
- IRS2 (insulin receptor substrate 2)
- JMJD6 (jumonji domain containing 6, arginine demethylase and lysine hydroxylase)
- LPP (LIM domain containing preferred translocation partner in lipoma)
- MACF1 (microtubule actin crosslinking factor 1)
- MAOA (monoamine oxidase A)
- ME1 (malic enzyme 1)
- MSMO1 (methylsterol monooxygenase 1)
- MYH11 (myosin heavy chain 11)
- NOTCH1 (notch receptor 1)
- NPTX2 (neuronal pentraxin 2)
- P4HA2 (prolyl 4-hydroxylase subunit alpha 2)
- PDLIM5 (PDZ and LIM domain 5)
- PLA2G2A (phospholipase A2 group IIA)
- PRAME (PRAME nuclear receptor transcriptional regulator)
- PROM1 (prominin 1)
- PRUNE2 (prune homolog 2 with BCH domain)
- PTGER4 (prostaglandin E receptor 4)
- PTGIS (prostaglandin I2 synthase)
- PTP4A1 (protein tyrosine phosphatase 4A1)
- PTPRN2 (protein tyrosine phosphatase receptor type N2)
- PTX3 (pentraxin 3)
- QPRT (quinolinate phosphoribosyltransferase)
- S100P (S100 calcium binding protein P)
- SELENOP (selenoprotein P)
- SERPINA3 (serpin family A member 3)
- SERPINA5 (serpin family A member 5)
- SERPINH1 (serpin family H member 1)
- SIK1 (salt inducible kinase 1)
- SLC12A2 (solute carrier family 12 member 2)
- SORBS2 (sorbin and SH3 domain containing 2)
- SPR (sepiapterin reductase)
- ST6GAL1 (ST6 beta-galactoside alpha-2,6-sialyltransferase 1)
- STK17B (serine/threonine kinase 17b)
- STK26 (serine/threonine kinase 26)
- SYNM (synemin)
- TACC2 (transforming acidic coiled-coil containing protein 2)
- TFF1 (trefoil factor 1)
- TGFBR2 (transforming growth factor beta receptor 2)
- THSD7A (thrombospondin type 1 domain containing 7A)
- TNNT1 (troponin T1, slow skeletal type)
- TPD52L1 (TPD52 like 1)
- USP3 (ubiquitin specific peptidase 3)
- XIST (X inactive specific transcript)
- ZBTB10 (zinc finger and BTB domain containing 10)
- ZNF165 (zinc finger protein 165)

Down-regulated or lower (108):
ACADVL, ADAM12, ADM, ALDH3A2, AMDHD2, ATXN1, BBOX1, BNIP3, CAMK2N1, CCNE2, CD24, CD36, CDK14, CDK2, CENPU, CHN2, COL10A1, COL1A1, COL1A2, CST7, CSTA, CYB5A, DDX3Y, DPP4, DTL,
EDNRA, EGLN3, ENO1, EREG, ETV1, FABP5, GINS1, GK, GNLY, H1-0, H2AZ1, H4C3, HLA-DQA1, HOPX, ID1, ID2, IER3, IL17RB, IL1B, LGALS3, LRRC17, LTF, LUM, MARCKS, MARCKSL1,
MCM2, MCM3, MCM4, MCM5, MCM6, MEGF9, MMD, MMP1, MYBL1, NID2, NOL3, NQO1, NR2F1, NREP, NRGN, PAQR4, PCNA, PHYH, PLAU, PLXNC1, POLE2, PPP2R3C, PRDX2, PRIM1, PRKCD,
RAP1GAP, RFC2, RFTN1, RGS1, RUNX3, S100A2, S100A9, SERPINE2, SFN, SHC1, SLC37A4, SLC47A1, SNAI2, SNRPB, SOX9, SPAG4, SPARC, SPRR1A, SPRR1B, SRSF7, TGFA, TKTL1, TMEM158, TNFSF10, TOP1,
TP53I3, TPI1, TPSAB1, TPSB2, TSEN2, TUBG1, VCAN, WNT5A

Gene set: LJP008 PC3 24H-tanespimycin-10
